Organism: Homo sapiens
Source: Harmonizome dataset Tahoe Therapeutics Tahoe 100M Perturbation Atlas
Set type: drug perturbation
Association: gene-drug perturbation associations by differential expression of gene following drug perturbation
Measurement: gene expression by RNA-seq

Increased expression (100):
FN1, HSPA5, NDRG1, GAPDH, ASPH, PABPC1, POTEF, UBC, HSP90B1, ERO1A, CTNNB1, SDC4, TXNRD1, ADAM9, LAMC2, PGK1, LDHA, TFG, LAMB3, MARCHF6, ELL2, AHNAK, DCBLD2, TACSTD2, ITGA2,
HIF1A, NAMPT, ATP13A3, UBA6, GPRC5A, RICTOR, UPP1, NFKBIZ, DHX15, ARHGAP29, NCKAP1, SREK1, IQGAP1, ANXA1, DHX9, APLP2, ANXA5, ITGB1, YWHAZ, RYBP, DSCAM, MAL2, SLC38A1, CALM2, S100A6,
BNIP3L, B4GALT5, NAP1L1, EZR, NUCKS1, RBM39, EIF4G2, UGCG, ABI1, ARRDC3, DSPP, TOP1, APP, NFKBIA, CNBP, USP3, G0S2, RNF145, SEPTIN7, CTNNA1, RASA2, SNX9, RNF19A, DSG2, PJA2,
EIF4A2, MATR3, HNRNPA1, NUP58, ECT2, SFTPA2, HMGA1, YTHDC1, CCNL1, EIF4A1, TNPO1, CDK17, AZIN1, MYO5B, CLIP4, RPS23, SGMS2, PCBP2, EMP1, SPAG9, IRF6, DIAPH1, RAD23B, RAD21, TM4SF1

Decreased expression (100):
TMSB10, FTL, PTMA, LPP, SAMD4A, EXT1, LIMCH1, RPL35A, TMSB4X, RPS3, RPL37A, ISG15, PDLIM5, EFNA5, ZSWIM6, RPS12, RPL36, VCL, ACTG1, RPL34, HSP90AA1, RPS8, CSTB, IFITM3, FBXO34,
WSB1, RPL19, RPS25, FBXO32, RPS17, GNAS, RPL37, FNIP1, S100A9, RPS29, RPLP1, ARHGAP20, PALLD, RPS27, RPS6, TIMP2, GOLGB1, RAI14, RPS19, MAP3K13, IFI27, EEF1D, RABGEF1, ARID4B, MYO1E,
RPLP2, GPX4, TPM4, RPL12, TMEM165, RAB7A, INTS6, MCU, RPL35, HNRNPC, TPI1, ZBTB20, IFI6, CDK13, RPS13, HSPB1, AP3B1, SOX4, GRB10, COXFA4L3, TTC3, CTBP2, RPS27A, ASH1L, RPS20,
RACK1, RPL9, RPL23, AFF1, RPS16, IFI16, RPL31, MICAL3, RPL27A, ANKIB1, RAD51B, ETV6, CAVIN1, BBX, FUT8, CD2AP, ARIH1, AGAP1, BASP1, RPL15, FAM114A1, FAM13A, BAIAP2L1, KMT2C, OSBPL3

Gene set: Idoxuridine_NCI-H2347
Idoxuridine perturbation in NCI-H2347 cell line (Tahoe Therapeutics)
